CP-645525-01-7527
Homo sapiens, Harmonizome dataset CMAP Signatures of Differentially Expressed Genes for Small Molecules

Set type: small molecule perturbation
Association: gene-small molecule associations by differential expression of gene following small molecule perturbation
Measurement: gene expression by microarray

Increased expression (100):
- ADCY1 (adenylate cyclase 1)
- AGPAT4 (1-acylglycerol-3-phosphate O-acyltransferase 4)
- AQP3 (aquaporin 3 (Gill blood group))
- ARTN (artemin)
- ATAD5 (ATPase family AAA domain containing 5)
- B3GALT4 (beta-1,3-galactosyltransferase 4)
- BAIAP2 (BAR/IMD domain containing adaptor protein 2)
- BMP1 (bone morphogenetic protein 1)
- BTBD7 (BTB domain containing 7)
- CASP2 (caspase 2)
- CCPG1 (cell cycle progression 1)
- CD47 (CD47 molecule)
- CDKAL1 (CDKAL1 threonylcarbamoyladenosine tRNA methylthiotransferase)
- CDV3 (CDV3 homolog)
- CEP43 (centrosomal protein 43)
- CFLAR (CASP8 and FADD like apoptosis regulator)
- CHAC1 (ChaC glutathione specific gamma-glutamylcyclotransferase 1)
- COL6A1 (collagen type VI alpha 1 chain)
- CYP3A4 (cytochrome P450 family 3 subfamily A member 4)
- DDIT3 (DNA damage inducible transcript 3)
- DDX11 (DEAD/H-box helicase 11)
- DGCR2 (DiGeorge syndrome critical region gene 2)
- DHX34 (DExH-box helicase 34)
- ECE1 (endothelin converting enzyme 1)
- EIF3M (eukaryotic translation initiation factor 3 subunit M)
- EN1 (engrailed homeobox 1)
- EN2 (engrailed homeobox 2)
- EPS8L1 (EPS8 signaling adaptor L1)
- ERN2 (endoplasmic reticulum to nucleus signaling 2)
- EVI5 (ecotropic viral integration site 5)
- FABP4 (fatty acid binding protein 4)
- FAS (Fas cell surface death receptor)
- FBXO38 (F-box protein 38)
- FH (fumarate hydratase)
- FKBP10 (FKBP prolyl isomerase 10)
- FLOT2 (flotillin 2)
- FUT4 (fucosyltransferase 4)
- FZR1 (fizzy and cell division cycle 20 related 1)
- GATA3 (GATA binding protein 3)
- GPALPP1 (GPALPP motifs containing 1)
- GPR176 (G protein-coupled receptor 176)
- INSIG1 (insulin induced gene 1)
- JUN (Jun proto-oncogene, AP-1 transcription factor subunit)
- JUND (JunD proto-oncogene, AP-1 transcription factor subunit)
- KCNG1 (potassium voltage-gated channel modifier subfamily G member 1)
- KDM4C (lysine demethylase 4C)
- KLHL24 (kelch like family member 24)
- LDLR (low density lipoprotein receptor)
- METTL25B (methyltransferase like 25B)
- MIA2 (MIA SH3 domain ER export factor 2)
- MOXD1 (monooxygenase DBH like 1)
- MTAP (methylthioadenosine phosphorylase)
- NEDD9 (neural precursor cell expressed, developmentally down-regulated 9)
- NFIB (nuclear factor I B)
- NFKBIL1 (NFKB inhibitor like 1)
- NID1 (nidogen 1)
- OGFR (opioid growth factor receptor)
- PBXIP1 (PBX homeobox interacting protein 1)
- PCIF1 (phosphorylated CTD interacting factor 1)
- PCYT2 (phosphate cytidylyltransferase 2, ethanolamine)
- PHLDA3 (pleckstrin homology like domain family A member 3)
- PLXNA3 (plexin A3)
- PLXND1 (plexin D1)
- POLDIP3 (DNA polymerase delta interacting protein 3)
- PPIL2 (peptidylprolyl isomerase like 2)
- PPP1R17 (protein phosphatase 1 regulatory subunit 17)
- PRSS8 (serine protease 8)
- RGS4 (regulator of G protein signaling 4)
- SAYSD1 (SAYSVFN motif domain containing 1)
- SCAPER (S-phase cyclin A associated protein in the ER)
- SCD (stearoyl-CoA desaturase)
- SCIN (scinderin)
- SEC24D (SEC24 homolog D, COPII component)
- SLC17A7 (solute carrier family 17 member 7)
- SNAPC2 (small nuclear RNA activating complex polypeptide 2)
- STAG3 (STAG3 cohesin complex component)
- STX6 (syntaxin 6)
- SURF1 (SURF1 cytochrome c oxidase assembly factor)
- TBC1D22A (TBC1 domain family member 22A)
- TBXAS1 (thromboxane A synthase 1)
- THBS3 (thrombospondin 3)
- TMOD3 (tropomodulin 3)
- TMPRSS2 (transmembrane serine protease 2)
- TNFRSF25 (TNF receptor superfamily member 25)
- TRAF4 (TNF receptor associated factor 4)
- TRAPPC9 (trafficking protein particle complex subunit 9)
- TRIM25 (tripartite motif containing 25)
- TWF1 (twinfilin actin binding protein 1)
- UBOX5 (U-box domain containing 5)
- VAMP1 (vesicle associated membrane protein 1)
- VPS13A (vacuolar protein sorting 13 homolog A)
- VPS33A (VPS33A core subunit of CORVET and HOPS complexes)
- WFDC2 (WAP four-disulfide core domain 2)
- XYLT2 (xylosyltransferase 2)
- YPEL1 (yippee like 1)
- ZDHHC14 (zDHHC palmitoyltransferase 14)
- ZMAT5 (zinc finger matrin-type 5)
- ZNF350 (zinc finger protein 350)
- ZNF480 (zinc finger protein 480)
- ZNF592 (zinc finger protein 592)

Decreased expression (98):
- TCTN1 (tectonic family member 1)
- HLX (H2.0 like homeobox)
- LRP5L (LDL receptor related protein 5 like (pseudogene))
- LOC730101 (uncharacterized LOC730101)
- BAX (BCL2 associated X, apoptosis regulator)
- ARHGAP22 (Rho GTPase activating protein 22)
- MCM9 (minichromosome maintenance 9 homologous recombination repair factor)
- GSTCD (glutathione S-transferase C-terminal domain containing)
- TINF2 (TERF1 interacting nuclear factor 2)
- TUT1 (terminal uridylyl transferase 1, U6 snRNA-specific)
- TAOK1 (TAO kinase 1)
- ACKR3 (atypical chemokine receptor 3)
- NHLRC2 (NHL repeat containing 2)
- CHST5 (carbohydrate sulfotransferase 5)
- APH1A (aph-1A gamma-secretase subunit)
- HOXC13 (homeobox C13)
- NUDT6 (nudix hydrolase 6)
- MGC12488
- GPRASP1 (G protein-coupled receptor associated sorting protein 1)
- NPR3 (natriuretic peptide receptor 3)
- ZNF749 (zinc finger protein 749)
- PARPBP (PARP1 binding protein)
- GLT8D2 (glycosyltransferase 8 domain containing 2)
- RNF146 (ring finger protein 146)
- C1orf105 (chromosome 1 open reading frame 105)
- ORC1 (origin recognition complex subunit 1)
- CBL (Cbl proto-oncogene)
- H1-4 (H1.4 linker histone, cluster member)
- CRYGC (crystallin gamma C)
- PPP1R9A (protein phosphatase 1 regulatory subunit 9A)
- ZNF573 (zinc finger protein 573)
- UNC119 (unc-119 lipid binding chaperone)
- FAM50B (family with sequence similarity 50 member B)
- KIAA1549L (KIAA1549 like)
- PGP (phosphoglycolate phosphatase)
- PSKH1 (protein serine kinase H1)
- NPM3 (nucleophosmin/nucleoplasmin 3)
- MRAS (muscle RAS oncogene homolog)
- ECM1 (extracellular matrix protein 1)
- CTSO (cathepsin O)
- EYA4 (EYA transcriptional coactivator and phosphatase 4)
- C6orf47 (chromosome 6 open reading frame 47)
- PCOTH (prostate and testis expressed opposite C1QTNF9B and MIPEP)
- MRPL52 (mitochondrial ribosomal protein L52)
- IFT81 (intraflagellar transport 81)
- HERC3 (HECT and RLD domain containing E3 ubiquitin protein ligase 3)
- BAHD1 (bromo adjacent homology domain containing 1)
- E2F8 (E2F transcription factor 8)
- ABITRAM (actin binding transcription modulator)
- MMP9 (matrix metallopeptidase 9)
- EEF2KMT (eukaryotic elongation factor 2 lysine methyltransferase)
- POLI (DNA polymerase iota)
- ZBTB48 (zinc finger and BTB domain containing 48)
- LMCD1 (LIM and cysteine rich domains 1)
- PSMB8 (proteasome 20S subunit beta 8)
- ZNF702P (zinc finger protein 702, pseudogene)
- CD82 (CD82 molecule)
- MBD5 (methyl-CpG binding domain protein 5)
- INF2 (inverted formin 2)
- IPPK (inositol-pentakisphosphate 2-kinase)
- LSM2 (LSM2 homolog, U6 small nuclear RNA and mRNA degradation associated)
- ALOX12P2 (arachidonate 12-lipoxygenase pseudogene 2)
- FAM169A (family with sequence similarity 169 member A)
- MYH15 (myosin heavy chain 15)
- CPA4 (carboxypeptidase A4)
- BBS10 (Bardet-Biedl syndrome 10)
- HDAC7 (histone deacetylase 7)
- ZNF442 (zinc finger protein 442)
- RINT1 (RAD50 interactor 1)
- LMNB1 (lamin B1)
- EGF (epidermal growth factor)
- KIF16B (kinesin family member 16B)
- CABYR (calcium binding tyrosine phosphorylation regulated)
- NXPE3 (neurexophilin and PC-esterase domain family member 3)
- PHKG2 (phosphorylase kinase catalytic subunit gamma 2)
- SMPDL3A (sphingomyelin phosphodiesterase acid like 3A)
- LRRC61 (leucine rich repeat containing 61)
- NME5 (NME/NM23 family member 5)
- MMP17 (matrix metallopeptidase 17)
- GDAP1 (ganglioside induced differentiation associated protein 1)
- CLBA1 (clathrin binding box of aftiphilin containing 1)
- CCDC186 (coiled-coil domain containing 186)
- PRR7 (proline rich 7, synaptic)
- HAUS6 (HAUS augmin like complex subunit 6)
- MDN1 (midasin AAA ATPase 1)
- BRIP1 (BRCA1 interacting DNA helicase 1)
- MICAL1 (microtubule associated monooxygenase, calponin and LIM domain containing 1)
- HOXA4 (homeobox A4)
- MOB3B (MOB kinase activator 3B)
- TUBB2B (tubulin beta 2B class IIb)
- METTL8 (methyltransferase 8, tRNA N3-cytidine)
- WDR47 (WD repeat domain 47)
- DCLRE1A (DNA cross-link repair 1A)
- CCDC106 (coiled-coil domain containing 106)
- KLF7 (KLF transcription factor 7)
- HIRA (histone cell cycle regulator)
- BDNF (brain derived neurotrophic factor)
- CTC1 (CST telomere replication complex component 1)
